# CPC004 VCAP 6H-estradiol benzoate-10.0

Organism: Homo sapiens
Source: Enrichr library LINCS L1000 Chem Pert
Set type: genes differentially expressed after treatment with a drug or compound
Resource: https://clue.io/

Up-regulated or higher (81):
- CALM1 (calmodulin 1)
- DHRS2 (dehydrogenase/reductase 2)
- PSMD9 (proteasome 26S subunit, non-ATPase 9)
- ATXN7L1 (ataxin 7 like 1)
- ARFIP1 (ARF interacting protein 1)
- CASP6 (caspase 6)
- ERG (ETS transcription factor ERG)
- ZWINT (ZW10 interacting kinetochore protein)
- ASMT (acetylserotonin O-methyltransferase)
- S100A13 (S100 calcium binding protein A13)
- ASPHD1 (aspartate beta-hydroxylase domain containing 1)
- ADH5 (alcohol dehydrogenase 5 (class III), chi polypeptide)
- CCR1 (C-C motif chemokine receptor 1)
- CASP10 (caspase 10)
- APEH (acylaminoacyl-peptide hydrolase)
- GATA3 (GATA binding protein 3)
- DNAJC12 (DnaJ heat shock protein family (Hsp40) member C12)
- ARID5B (AT-rich interaction domain 5B)
- IPO9 (importin 9)
- CREB1 (cAMP responsive element binding protein 1)
- E2F3 (E2F transcription factor 3)
- BABAM2 (BRISC and BRCA1 A complex member 2)
- PLSCR1 (phospholipid scramblase 1)
- EZH1 (enhancer of zeste 1 polycomb repressive complex 2 subunit)
- C5 (complement C5)
- VAV3 (vav guanine nucleotide exchange factor 3)
- BTG3 (BTG anti-proliferation factor 3)
- ANKRD2 (ankyrin repeat domain 2)
- IFT81 (intraflagellar transport 81)
- MARS1 (methionyl-tRNA synthetase 1)
- CAPRIN1 (cell cycle associated protein 1)
- GRM4 (glutamate metabotropic receptor 4)
- PDE3B (phosphodiesterase 3B)
- SORBS3 (sorbin and SH3 domain containing 3)
- NCK2 (NCK adaptor protein 2)
- ADAM28 (ADAM metallopeptidase domain 28)
- GPR161 (G protein-coupled receptor 161)
- CACNA1I (calcium voltage-gated channel subunit alpha1 I)
- REX1BD (required for excision 1-B domain containing)
- VAT1 (vesicle amine transport 1)
- MRPS12 (mitochondrial ribosomal protein S12)
- TRAPPC6A (trafficking protein particle complex subunit 6A)
- PAK6 (p21 (RAC1) activated kinase 6)
- PRB1 (proline rich protein BstNI subfamily 1)
- FRZB (frizzled related protein)
- DCUN1D4 (defective in cullin neddylation 1 domain containing 4)
- APOF (apolipoprotein F)
- CFH (complement factor H)
- RASGRF1 (Ras protein specific guanine nucleotide releasing factor 1)
- ATF7IP (activating transcription factor 7 interacting protein)
- APOE (apolipoprotein E)
- ABCC8 (ATP binding cassette subfamily C member 8)
- ARHGAP35 (Rho GTPase activating protein 35)
- IFNA2 (interferon alpha 2)
- ATP11B (ATPase phospholipid transporting 11B (putative))
- GSTZ1 (glutathione S-transferase zeta 1)
- PLS1 (plastin 1)
- CYTH1 (cytohesin 1)
- AKAP13 (A-kinase anchoring protein 13)
- GP2 (glycoprotein 2)
- AMDHD2 (amidohydrolase domain containing 2)
- ME2 (malic enzyme 2)
- ABCC6 (ATP binding cassette subfamily C member 6)
- ADCYAP1 (adenylate cyclase activating polypeptide 1)
- DNAH3 (dynein axonemal heavy chain 3)
- HEXA (hexosaminidase subunit alpha)
- CCDC144A (coiled-coil domain containing 144A)
- MBNL1 (muscleblind like splicing regulator 1)
- MNAT1 (MNAT1 component of CDK activating kinase)
- DNAJC4 (DnaJ heat shock protein family (Hsp40) member C4)
- ELSPBP1 (epididymal sperm binding protein 1)
- PIGH (phosphatidylinositol glycan anchor biosynthesis class H)
- ZWILCH (zwilch kinetochore protein)
- HCRTR2 (hypocretin receptor 2)
- RETREG2 (reticulophagy regulator family member 2)
- LSM14A (LSM14A mRNA processing body assembly factor)
- FERMT2 (FERM domain containing kindlin 2)
- APBB2 (amyloid beta precursor protein binding family B member 2)
- FBN1 (fibrillin 1)
- DDIT4 (DNA damage inducible transcript 4)
- RAB11B (RAB11B, member RAS oncogene family)

Down-regulated or lower (80):
AARS1, ABHD6, ACOX1, ACTB, ADM, AKT1, ALDH7A1, AP1S1, ARID4A, AURKA, B4GALT7, BEX4, C2orf68, CAPN2, CAST, CBFA2T2, CCT8, CD33, CDC14A, CDK17, CDKN2D, CHMP6, CLTB, COL4A6, CPNE6,
CPOX, CYP3A43, DCAF6, DECR2, DENR, DPP6, DPT, DRP2, DSG2, EIF1, FGFR3, GABRE, GFPT1, GNA11, HGF, HHLA1, HNRNPL, HSPA1A, IFRD1, ITGB2, KANSL1L, LHX1, LMX1B, LOC644450, MAGI1,
MAPRE3, NALF2, NEU2, NOTCH1, NPAS2, NPHS1, NPR2, NPR3, NUS1P3, PLEKHH3, PPWD1, PSMG1, PTPRF, RBM6, RECK, REEP5, RGS10, RPAP1, SKIC2, SMNDC1, SPTAN1, SYNGR3, SYNRG, TAF6, TGM1,
TNIP1, ZNF443, ZNF787, ZNHIT2, ZNHIT3
